Organism: Mus musculus
Source: Enrichr library RNAseq Automatic GEO Signatures Mouse
Set type: genes differentially expressed between conditions of a GEO RNA-seq study

Up-regulated or higher (250):
Stom Tbc1d9 Gm7367 Fkbp9 Gm12384 Rpl7a-ps11 Trappc9 Lamp1 Upp2 Fgf1 Tada2b Cd82 Rgmb Lynx1 Synm Ccny Uhmk1 Zcchc24 Btbd17 Gm15772 Ddah1 Adamts4 Bcl2l1 Ttll7 Zbtb22
Prepl Tmem167b Socs7 Casp9 Ldlrad4 Sdc4 Ech1 Enho Thoc3 Eif2s3x Ptprn2 Mras Dhcr24 Mgat3 Endod1 Atrnl1 Sparc Sema3b Ankrd23 Arhgap44 Tmem74 Gm7901 Mb21d2 RP24-78F23.1 Scd2
Csdc2 Aldh1l1 Ptprt Ndst1 Scrn1 Ap2m1-ps Eps8l3 Nipa1 Ogdh Ado Fcrl2 Rab31 Scd1 Slc32a1 Tomm70a Ercc3 Pik3cb Tm9sf3 Nudcd3 Fam131b Clu Sgtb Vti1a Csrp1 Scnn1a
Spop Slc6a11 Gm14026 Lpgat1 Stum Gnb5 Pcdhgb7 Diras2 Kctd12 Rcan3 Exoc6 Klf9 Etv5 Abat Pptc7 Tgfbr2 Sh3bgrl2 Reps2 Hepacam Hmgcr Lrch4 Ednrb Psd3 Tcea1-ps1 Gng12
Ndrg1 Abhd4 Tenm3 Mid1ip1 Rasl10b Slc6a1 Wdr37 Clic4 Gpd1l Gm2a Tmem267 Aldoc Tspan9 Gm6286 Mfge8 Pcdh11x Selenop Zfp748 Zyg11b Cntn1 Hspa9 Lypd6 Itgb5 Cadps2 Cln5
Bpnt2 Rgs4 St8sia1 Ccdc122 Wwc2 Gm14292 Cdkl5 St6galnac6 Magi1 Nrarp Gm8281 Ctsd Rpsa-ps2 Pcdha12 Ly6c1 Pcdhga10 Agpat3 Tmsb15b1 Cnih3 Cdhr1 Extl3 Fto Syt11 Agt Unc13c
Gpr37l1 Gm20775 Gm13337 Gm5619 Pgm2 Rnf130 Sbk1 Sfxn1 Tspan2 Kif5a Slc20a2 Rnf150 Paqr8 Prkaa2 Tmem229b Gm3636 Pip4k2b Ucp2 Gm4366 Psat1 Large1 Pex5l Smpd1 Gm13835 Zdhhc2
Nrsn1 Gm17828 Gab2 Slc60a1 Reep1 B4gat1 Rpl3 Gm14403 Rab22a Moap1 Rcan2 Tspyl4 Rragd Cyth4 Dlg2 Pdgfra Rhou Sema7a Gsn Ptges2 Fasn Sun2 Rpl7a-ps10 Parm1 Cox6a2
Rdx Trim44 Gatad1 Plekha2 Lefty1 Spin1 Fam81a Zwint Gm3488 Phlpp1 Rpsa-ps10 Cerk Gucy2g Coro1c Ptgs1 Nxph1 Csnk2a1-ps3 Txndc5 Tlcd4 Wsb2-ps Ppp1r1b Gpi-ps Jcad Cttnbp2nl Scarb2
Stk32c Arhgap35 Grin3a Slc44a1 Gm10241 Ntrk2 Lin7a Pafah1b1 S100b Ndrg2 Mtdh Adgrf5 RP23-145I16.3 Gm6969 Gm28437 Lrp11 Rpl7a-ps5 Fam181b Gm13864 Gm13597 Mims2 2310022B05Rik Kcnj10 Atic Dnajc27

Down-regulated or lower (250):
Col6a3, Dennd6b, Rtel1, Adam8, Tial1, Adamts10, Arhgef1, Slc75a1, Gm14654, Bmp1, Flna, Plxna3, Med12, Akap8l, Ccnl1, Il3ra, Stx2, Safb2, Ap1g2, Ercc2, Arhgap4, Mthfr, Ypel4, Leng8, Prpf40b,
Chkb, Col20a1, Phyhd1, Zfp949, Dync1i2, Zfp653, Col15a1, Fdxr, Agrn, Mettl25b, Ttc14, Czib, Anks6, Acad10, Snapc4, Robo3, Fam227a, Rfx1, Tmem191, Tulp1, Inha, Tmem145, Tyk2, Tbx6, Tmem86b,
Prpf39, GM42742, Cd46, Tspoap1, Sema4g, Cspp1, Dmpk, Chrd, Vars1, Mroh7, Ovgp1, Phka2, Gm5796, Invs, Unc13b, Slc7a6, Fyco1, Fam228a, Szt2, Crtc2, Col26a1, Gm20605, Saa3, Amy1, Wdr97,
Tcea2, Flt3l, Zfp772, Rnf112, Slc39a2, Usp40, GM10491, Akap8, Ssc5d, RP24-502D8.3, Erdr1x, Col11a2, Col5a2, Srrm2, Dus3l, Ubp1, H4c16, Gm42878, Zfp58, Cntrl, Col12a1, Myo9b, Usp17la, Zfp512b, Ryr1,
Pan2, Zcchc7, Srsf5, Eno3, Col4a1, Gm10563, Krabd3, Ndor1, Sfswap, Fbf1, Akap13, Vwa5b2, Thpo, Zfyve26, Dnhd1, Masp2, Shkbp1, Zfp335, Celsr3, Timm44, Gm15185, Npr2, Spaca6, Gm42715, Stk38,
Supt20, Tlcd3b, Col16a1, Slc2a4rg-ps, Cplane1, Eml5, Mylk4, Ptger1, Muc3a, P3h3, Dot1l, Pkd1, Gm14308, Clk2, Adam1a, Trank1, Ap1s3, Dffb, Gm21244, Atxn7l2, Pabpn1, Ice1, Trmt1, Chpf2, Hdac10,
Ermard, Mbd6, Shfl, AC149090.1, Lime1, Smpd4, Tle2, Rgl2, Tia1, Man2c1, Cpsf1, Fbxl6, Ddx55, Pi16, Zc3h7a, Clasrp, Tnfrsf25, Ppox, Gmppa, Ankzf1, Mov10, Adam15, Tmem150a, Pyroxd2, Ascc2,
Adck5, Zfp692, Lrrc45, Hdhd5, Ccdc39, Aifm3, Slc26a10, Sirt4, Caprin2, Snrnp70, Pisd-ps1, Matk, Gm45015, Cenatac, Rps6kb2, Rtl1, Ttc4, Aspg, Srrt, Col4a2, Gm13722, Semp2l1, Clk4, Rnf207, Pnisr,
Echdc2, Csf2ra, Stxbp2, Lgals4, Msantd2, Pxn, Zfhx2, Fut2b, Ccnl2, Zfp57, 4833420G17Rik, Thbs3, Syne4, Wdr90, Tnxb, Zmym3, Snx22, Ankrd23, Hdac7, Fam193b, Spag5, Nsun7, Glt8d1, Ryr3, Cc2d1b,
Klhl17, Eif2s3y, Sfi1, Clk1, Paxbp1, Hps1, Flnb, Ybx2, Rnpc3, 2700049A03Rik, Ssh3, Luc7l3, Kmt5c, Hars2, Myo19, Evc, TAZ, Cdk9, Mettl17, GM11032, Tgfbr3l, Rgs11, Pnn, Tmem35b, Sirt7

Gene set: Propogation Anxiety-Traits Parallel Segregated GSE68713 1
Study: GSE68713
